Organism: Mus musculus
Source: Enrichr library RNAseq Automatic GEO Signatures Mouse
Set type: genes differentially expressed between conditions of a GEO RNA-seq study

Up-regulated or higher (250):
Shq1, Trip11, Pcnt, Armh3, Slc4a10, Tnfrsf22, Fadd, Ppp1r3f, Magt1, Anxa1, Gm17132, Ehbp1, Hgsnat, Adnp, Atosa, H2-Aa, Gm42927, D430041D05Rik, Tln2, Dip2c, Zfp608, Gm29394, Pspc1, Dok5, Sptan1,
Glipr1, Piwil2, Rec8, 2610005L07Rik, Zfand1, Polr1a, Ift172, Col1a2, Clec1a, Cand1, Slc66a3, Htr2a, Flt4, Colec12, Map3k15, Cemip2, 1700109H08Rik, GM20425, Mycn, Vwa3a, Gm38356, Lyst, Mx2, Mical3, Map1b,
Sdk2, Fam184a, Setbp1, Cdk12, Slc17a8, Man2a1, Spata31f1a, Tnc, C2, Srsf6, Gm10557, Nbeal2, Mthfsl, Rassf10, Smim24, H2-T24, Cux2, Igfbp5, Elapor1, Pstpip2, Myo1b, Brwd3, Aebp1, Rbm12, Zc3hav1,
Ccnyl1, Rbm14, Zfc3h1, Pcdhga12, Pcsk5, Evpl, Rasl11a, Sv2c, Hnrnpd, 4933415A04Rik, Dab2, Hdlbp, GM10702, Gm6548, Sowahb, Gm13340, Cfh, Ppp1r3b, Lpar4, Tor4a, Trim17, Eif4g3, Dhx9, Pawr, Cnr1,
Rasgef1b, Lmcd1, Ddx19a, H6pd, Hkdc1, Ptgfrn, Dscaml1, Tpr, Zfp518a, Cd74, Uchl5, Emp3, Plcg2, Clec18a, Espnl, Cybrd1, Gm14048, Pdlim3, Atrnl1, Epha2, Afdn, Jrk, Tead1, Afap1, Thbs2,
Zkscan1, Prdm5, Tpp2, Anpep, Shisa9, Vwa1, Pyroxd1, Trip12, Ppp2r5e, Mgp, Smarca5, Brpf3, Mroh5, Aff3, Lrrc32, Otud5, Atp8a2, Cnn2, Usp11, Cxcl12, Tulp4, Rnf213, Gypc, Tshb, Frem1,
Zfp143, Akap9, Adamts17, Gm18782, Ttll4, Ptgds, Uggt1, Slc44a5, Slc13a3, Secisbp2, Myadml2, Lrpprc, Copz2, Rbm6, Galnt14, Pde10a, Hs2st1, Sox9, Asap3, Catspere2, Zfp108, Mmp11, Kat7, Fry, Islr,
Ylpm1, Prx, Rnasel, Slc22a6, Stat1, Tenm3, Glg1, Prkar2b, Smarcc1, Samd5, Ppp1r10, Slc16a3, Itpripl2, Id3, Gvin4, E2f2, Ror1, Usp13, Sfpq, Ubap2l, Dbpht2, Golgb1, Rreb1, Cep63, Eng,
1110002E22Rik, Fermt1, Dync2h1, Gbp2, Sipa1l2, Phf20, Trim25, Trp53i11, Mpdz, Tmem255b, Ddx6, Slc6a12, Aff2, Rnf125, Klhl3, Zfp992, Gm5641, Shisa2, Bmper, Chd4, Stat3, Rps7-ps3, Shisa8, Lgr6, Prmt6,
Maf, Slc35e2, Rlim, 6820431F20Rik, Tnrc6b, Wnt5a, Tram2, Mrc1, Zfp991, Prkg1, Lamc1, Fbxl9, Usp18, Tle4, Tpm2, Ncoa4, Nav3, Serpind1, Grhpr, Olig2, Tbck, Phf21a, Ccdc186, Cited2, Wdr76

Down-regulated or lower (250):
1700001O22Rik, 5031439G07Rik, Abhd3, Ache, Acsbg1, Acsl3, Acss1, Adck1, Adcy2, Adipor2, Ahcyl1, AI464131, Aldh7a1, Aldoc, Apln, Arhgef28, Arl2bp, Arpin, Arrdc2, Asrgl1, Atf4, Atp13a4, BC030500, Begain, Bicdl1,
Bloc1s1, C1qb, C1qc, Ca15, Camkmt, Card9, Ccdc117, Ccl21f, Cd46, Cd83, Cetn4, Cfap100, Chchd2l2, Churc1, Cldn10, Col20a1, Col7a1, Cpe, Cpne1, Cpt1b, Cst3, Ctso, Ctss, Cyp2j9, Cyp4f14,
Cyp4f15, D430019H16Rik, Ddit4, Ddn, Dglucy, Dis3l2, Dnajc28, Doc2g, Dok3, Dusp28, Dyrk3, E130114P18Rik, Egln1, Eloc, Epas1, Ephx2, Eps8l1, Erich1, Erich6, Exd2, Exoc3l, F3, Fads2, Fam53a, Fam78a,
Fgf10, G6pc3, Gabra2, Gatb, Gcdh, Ggta1, Glb1, Gm10600, Gm13301, Gm14288, Gm14295, Gm14305, Gm14322, Gm14391, Gm14403, Gm14410, Gm14419, Gm14421, GM17420, Gm20605, Gm20716, Gm3636, Gm4631, Gm5617, Gm5859,
Gm8707, Gm973, Gng7, Gpc5, Gpr37l1, Gpr55, Gstm1, Gstm4, Gstm6, Hif3a, Hipk4, Homez, Ift52, Ing2, Irf5, Isoc2b, Ivd, Jrkl, Kctd13, Kif1c, Kif5a, Lactb, Lag3, Lenep, Lgals4,
Lgi4, Lrrc8a, Ly6a, Ly86, Lynx1, Lyplal1, Lyrm2, Lztr1, Map4, Mlc1, Mlip, Mlph, Msmo1, mt-Co2, mt-Nd3, Mtg2, Mthfsd, Ndrg2, Ndufa1, Ndufaf5, Ndufb3, Nf2, Nfkbia, Niban3, Nkain4,
Nol3, Nono, Npcd, Nxpe4, Nxt1, Olfml3, Orai3, Oxsr1, P2rx7, Pak4, Papss2, Pcdhga2, Pcdhga3, Pcdhgb1, Pced1a, Pdf, Pdzrn4, Phactr3, Pla2g7, Plaat1, Plk4, Poll, Polr2h, Polr3b, Prdx6,
Psg16, Pusl1, Pyurf, Ramp1, Rapgef4, Rcc1, Rin2, RP23-354L15.1, Rpe, Runx2, S100b, S1pr1, Sall3, Sap30, Sds, Sco2, Scrg1, Sdf2, Selenop, Serpina3n, Serpine2, Sesn2, Sfxn5, Sh3yl1, Siglech,
Siral2, Slc2a4rg-ps, Slc35e4, Slc39a2, Slc6a11, Slc9a2, Snph, Xdh, Spag1, Spata31f3, Spryd7, Stard3nl, Stum, Suv39h1, Sys1, Tgfbr3l, Timm10, Timp4, Tmem109, Tmem115, Tmem177, Tmem254, Tmem39a, Tmprss6, Tnfaip2,
Tnfrsf25, Tprkb, Tradd, Traip, Trim71, Tsc22d3, Tst, Ttll3, Tyrobp, Upp2, Wdr5, Zbtb8b, Zcchc10, Zfp1003, Zfp1006, Zfp354b, Zfp410, Zfp593, Zfp661, Zfp667, Zfp688, Zfp931, Zfp954, Zfp970, Zfp973

Gene set: Comparative Hippocampal Nono Ko GSE62571 1
Study: GSE62571
